# CPC020 PC3 24H-deprenalin-10.0

Organism: Homo sapiens
Source: Enrichr library LINCS L1000 Chem Pert
Set type: genes differentially expressed after treatment with a drug or compound
Resource: https://clue.io/

Up-regulated or higher (6):
SLC29A1, FOXM1, SLC38A7, COCH, KCNF1, EPB41L1

Down-regulated or lower (14):
- RETREG2 (reticulophagy regulator family member 2)
- TPD52L2 (TPD52 like 2)
- VAMP1 (vesicle associated membrane protein 1)
- MTCL1 (microtubule crosslinking factor 1)
- ACSBG1 (acyl-CoA synthetase bubblegum family member 1)
- CCHCR1 (coiled-coil alpha-helical rod protein 1)
- CYP4A11 (cytochrome P450 family 4 subfamily A member 11)
- CDC14B (cell division cycle 14B)
- EYA2 (EYA transcriptional coactivator and phosphatase 2)
- PRB1 (proline rich protein BstNI subfamily 1)
- NSUN6 (NOP2/Sun RNA methyltransferase 6)
- ADAMTS9 (ADAM metallopeptidase with thrombospondin type 1 motif 9)
- CSF2RA (colony stimulating factor 2 receptor subunit alpha)
- CROCC (ciliary rootlet coiled-coil, rootletin)
